EZH2 (DataSet_03_378)
Homo sapiens, KnockTF

Method: differential expression after knockdown or knockout of a transcription factor or cofactor; direction is not given

Most changed genes, in the source's order (500):
KRT17, PTPRR, KRT19, RBP4, FGFBP1, AMTN, PPP1R1B, TRIB2, ALDH3A1, NRXN3, CLDN3, SFMBT2, MFAP5, MAF, DSCAML1, LRRN1, SPANXC, CLDN16, TCIM, NCAM1, FBLN2, POU3F3, EHF, DEFB1, GPR173,
RELN, PRKCQ, GLB1L2, AREG, PCDH11X, TIMP3, RIMBP2, DTNA, ESRP2, MMP1, PLAAT2, ANO3, PCBP3, ITIH5, MAL, SOD3, CXCL12, CHRM3, MYEOV, TMPRSS3, PAMR1, DIRAS2, RUNX1T1, CYB5R2, TRPC6,
FLNC, EYA2, ALDH1A1, GABRA5, ITM2A, EREG, KRT7, IDO1, OASL, ST6GAL2, CARD11, SSTR1, IFITM1, FBXL7, TEX15, SPANXN3, RNF128, NXF3, PRR15, CRABP1, RNLS, CT45A1, ARL14, CACNA1C, TACSTD2,
RBP1, RADX, LRRC7, FAM25A, INAVA, SLC12A7, ANKRD30B, RPS6KA2, TSHZ3, VSIG1, NMRAL2P, PRKG1, LOC645166, BMP7, TNNC1, KRT16, MSLN, EMX2OS, VAV3, ILDR2, CNN1, AKR1C2, XKR8, TSTD1, RAC2,
PI16, RRAD, ITK, B3GNT3, ABCB1, SELL, FGF9, AKR1C1, ZNF826P, FRY, PDE4B, COL23A1, RASSF6, ARHGAP6, LOC90246, KC6, KIAA0040, BNC1, DMRT1, PLPPR5, GOLGA7B, ATP2B2, GPC5, WNT10A, TACR1,
IGFBP4, EPCAM, FIBIN, GNG4, RAMP1, LGR6, FAM133A, CLEC4E, SEMA4A, MXRA5, SPRY1, KCNK5, DHX58, CALHM3, GDA, NKD2, LSAMP, MASP1, ALB, KRT5, OR12D2, AUTS2, PLXDC2, RASAL1, IL18,
DUSP4, CP, HNF4A, FOXS1, MFAP2, PF4V1, GABRQ, LRRC4B, COL4A5, SALL3, EDNRA, UNC13C, CA12, SLCO4C1, KCNH2, COL1A2, SLC34A2, VGLL2, MARCKSL1, MALL, COL4A4, EMP1, ZNF385D, WFIKKN1, PPP1R14A,
CTLA4, ZFYVE28, SERPINB5, SYT14, PPP2R2B, RBM20, SRL, GLB1L3, NID2, NCALD, SLC24A4, KRT222, FRAS1, SEMA5A, NCAN, LZTS1, PDX1, GJA1, CECR2, FMN2, ACSS3, UGT2B10, IGSF1, SYT13, LPAR4,
SOX2, CD34, GATA3, KCNJ16, MDFI, ROR2, FYB1, C3AR1, ABCC6P1, CLDN10, ANGPT1, NCF2, ACVRL1, PRRX2, EPB41L3, PSG8, SPON1, CA8, SACK1B, FLJ16779, ITGA11, KCNQ5, KYNU, PNMT, CRTAC1,
CD6, DTX1, NSUN7, SMOC1, CXADRP3, FAM170A, CHGA, LOC100131496, NUDT9P1, IL6, CDC42EP1, FGF18, CTNND2, PPFIBP2, PSG2, QPCT, PRRX1, NOVA2, CCDC144NL, NME4, CES1, SACK1A, STYXL2, NTRK3, IFI44L,
LY6K, LRRC10B, CXCL1, XKR4, FOXQ1, PSG3, SORBS2, SLC12A3, CALB2, CD200, BAAT, LINGO2, SLC16A9, FOXA3, FXYD3, CNTN1, KCNE1, ALOX5, ADD2, CACNG6, PHETA2, ZNF99, ESRP1, VGF, CHRNA7,
SCEL, PCSK6, MIA2, GAP43, DYSF, TJP3, CLDN7, GALC, TOX2, GABRA3, VANGL2, SPANXD, DLX6, KCNV1, HAVCR2, ADAMTSL1, OVOL2, ZNF521, HR, KCNK1, STRA8, CAPN13, LIN7A, TAFA5, ATP13A4,
OR2AG2, FMC1, MUC16, ADCY2, HMX3, SOX8, MAEL, GALM, DDIT4L, DMD, ACTC1, CXCL14, WDR38, HHIP, SLC28A1, MCAM, GGT8P, ZNF469, HCP5, DPY19L2P1, ERBB4, CD320, BST2, SCN9A, HEYL,
SLC4A11, KCNQ3, DYNC1I1, CACNG4, MMP7, SUSD2, SERPINF2, IDO2, COPZ2, RPSAP52, JAKMIP1, PROK2, CAPN9, UGT2B4, NLRP10, KIRREL3, CALCB, MPZL2, GPR15LG, HABP2, NPR1, CYP1A1, BMP6, MAN1A1, GRB7,
MKX, RSAD2, TNFAIP6, SHISA7, PTPN6, SLC6A9, C8orf34, CHST9, KRT8, KCNN2, KANK4, GCHFR, NEUROD2, CLDN1, JPH3, RGS7, PLLP, DRD1, DES, KHDRBS2, TMPRSS15, TCF21, MTTP, SLEAR, DYNLRB2,
LOC341056, RFPL3, PLA2G10, FAS-AS1, VSIG2, HAS2-AS1, SYK, ST6GALNAC3, XYLT1, MFAP3L, TSPAN1, ENPP2, SMTNL2, LOC100270804, CADPS2, CEBPE, CLDN2, KCNMB1, C1orf116, TFAP2C, TNIK, SESN3, MAP1LC3C, SNORA75, EDA,
EPX, PALM3, RAB37, OPTC, RRH, BCL11B, ADAMTS18, TNS4, ARHGAP24, AGMAT, FSTL5, LOC100289650, ST6GALNAC1, RTP3, SLC6A15, C6orf118, IGDCC3, ROPN1B, CWH43, PRDM12, PIP5K1B, LTBP1, ISG20, PCSK5, FBXL16,
FA2H, TMEFF2, CA2, ZNF486, NAP1L2, CCNB3, LOXL1, CNGA4, LRATD2, GBP5, TPM2, CD163L1, DLX6-AS1, HBQ1, TRPC4, CDH1, UPK3B, ICAM2, TBX3, MC5R, CCIN, GAL3ST2, CHRDL1, CHDH, FBLN7,
SYTL1, KLF5, EAF2, LCN2, MYO5B, ITGB8, ZNF462, TMOD1, HCLS1, EPHA5, C1QTNF9B, SLITRK4, PSG11, NR0B1, DSPP, MT3, INHBC, ODAPH, H2AC14, SNORD20, PLD4, PRH2, PRLH, PSAPL1, SCGB3A1,
STUM, ANO1, GRAP2, ANTXRL, PADI4, SSPOP, ADAMTS14, ANGPTL4, ST8SIA6, COL5A2, CHST2, AKR1C3, SGPP2, MEST, HS6ST3, RNF43, SFRP4, RNF112, CPZ, CRISPLD2, FBN2, LGI3, POPDC2, SPRY4, SLC7A11
